Gene set: Balsalazide (sodium hydrate)_LS 180
Species: Homo sapiens
Database: Harmonizome dataset Tahoe Therapeutics Tahoe 100M Perturbation Atlas
Description: Balsalazide (sodium hydrate) perturbation in LS 180 cell line (Tahoe Therapeutics)
Set type: drug perturbation
Association: gene-drug perturbation associations by differential expression of gene following drug perturbation
Measurement: gene expression by RNA-seq

Increased expression (100):
- HSP90B1 (heat shock protein 90 beta family member 1)
- FAT1 (FAT atypical cadherin 1)
- MUC6 (mucin 6, oligomeric mucus/gel-forming (gene/pseudogene))
- VEGFA (vascular endothelial growth factor A)
- LMO7 (LIM domain 7)
- TXNIP (thioredoxin interacting protein)
- EZR (ezrin)
- SPTBN1 (spectrin beta, non-erythrocytic 1)
- LGR4 (leucine rich repeat containing G protein-coupled receptor 4)
- NDRG1 (N-myc downstream regulated 1)
- EEF2 (eukaryotic translation elongation factor 2)
- ITGA6 (integrin subunit alpha 6)
- MUC13 (mucin 13, cell surface associated)
- HSPA8 (heat shock protein family A (Hsp70) member 8)
- EEF1A1 (eukaryotic translation elongation factor 1 alpha 1)
- TSC22D2 (TSC22 domain family member 2)
- PCBP2 (poly(rC) binding protein 2)
- FTH1 (ferritin heavy chain 1)
- P4HB (prolyl 4-hydroxylase subunit beta)
- KMT2E (lysine methyltransferase 2E (inactive))
- POTEF (POTE ankyrin domain family member F)
- RNF145 (ring finger protein 145)
- SRRM2 (serine/arginine repetitive matrix 2)
- MYO5B (myosin VB)
- AFF1 (ALF transcription elongation factor 1)
- FAM13A (family with sequence similarity 13 member A)
- DSPP (dentin sialophosphoprotein)
- RPL3 (ribosomal protein L3)
- ENO1 (enolase 1)
- SPTAN1 (spectrin alpha, non-erythrocytic 1)
- GRB10 (growth factor receptor bound protein 10)
- ESYT2 (extended synaptotagmin 2)
- CRIM1 (cysteine rich transmembrane BMP regulator 1)
- TCF7L2 (transcription factor 7 like 2)
- ERO1A (endoplasmic reticulum oxidoreductase 1 alpha)
- MED13 (mediator complex subunit 13)
- ERRFI1 (ERBB receptor feedback inhibitor 1)
- SYNE2 (spectrin repeat containing nuclear envelope protein 2)
- UGCG (UDP-glucose ceramide glucosyltransferase)
- CCNY (cyclin Y)
- EPS8 (EGFR pathway substrate 8, signaling adaptor)
- ANXA1 (annexin A1)
- CALR (calreticulin)
- HSP90AA1 (heat shock protein 90 alpha family class A member 1)
- ATP2B1 (ATPase plasma membrane Ca2+ transporting 1)
- CEMIP (cell migration inducing hyaluronidase 1)
- TBC1D8 (TBC1 domain family member 8)
- SVIL (supervillin)
- TPM3 (tropomyosin 3)
- WAC (WW domain containing adaptor with coiled-coil)
- HIVEP2 (HIVEP zinc finger 2)
- PSD3 (pleckstrin and Sec7 domain containing 3)
- TRIO (trio Rho guanine nucleotide exchange factor)
- RREB1 (ras responsive element binding protein 1)
- MUC5AC (mucin 5AC, oligomeric mucus/gel-forming)
- COPA (coat protein complex I subunit alpha)
- RNF217 (ring finger protein 217)
- CEMIP2 (cell migration inducing hyaluronidase 2)
- FNBP1L (formin binding protein 1 like)
- ARHGAP12 (Rho GTPase activating protein 12)
- SLC2A1 (solute carrier family 2 member 1)
- SIK3 (SIK family kinase 3)
- APLP2 (amyloid beta precursor like protein 2)
- EGFR (epidermal growth factor receptor)
- MYH9 (myosin heavy chain 9)
- BRD2 (bromodomain containing 2)
- HILPDA (hypoxia inducible lipid droplet associated)
- LRCH1 (leucine rich repeats and calponin homology domain containing 1)
- SLTM (SAFB like transcription modulator)
- PHLDA1 (pleckstrin homology like domain family A member 1)
- RALGPS2 (Ral GEF with PH domain and SH3 binding motif 2)
- DDX60 (DExD/H-box helicase 60)
- CENPF (centromere protein F)
- PDIA6 (protein disulfide isomerase family A member 6)
- FOS (Fos proto-oncogene, AP-1 transcription factor subunit)
- NFAT5 (nuclear factor of activated T cells 5)
- AKAP13 (A-kinase anchoring protein 13)
- EPHB2 (EPH receptor B2)
- CLOCK (clock circadian regulator)
- YBX1 (Y-box binding protein 1)
- PITPNC1 (phosphatidylinositol transfer protein cytoplasmic 1)
- FBXO11 (F-box protein 11)
- RHOA (ras homolog family member A)
- PARD3 (par-3 family cell polarity regulator)
- PDIA3 (protein disulfide isomerase family A member 3)
- MYO1E (myosin IE)
- DYRK1A (dual specificity tyrosine phosphorylation regulated kinase 1A)
- TFG (trafficking from ER to golgi regulator)
- PELI1 (pellino E3 ubiquitin protein ligase 1)
- KRT8 (keratin 8)
- PABPC1 (poly(A) binding protein cytoplasmic 1)
- FHIP1A (FHF complex subunit HOOK interacting protein 1A)
- KDM6A (lysine demethylase 6A)
- HERPUD1 (homocysteine inducible ER protein with ubiquitin like domain 1)
- DIAPH3 (diaphanous related formin 3)
- BHLHE40 (basic helix-loop-helix family member e40)
- FOSB (FosB proto-oncogene, AP-1 transcription factor subunit)
- PPP1R15A (protein phosphatase 1 regulatory subunit 15A)
- PPDPF (pancreatic progenitor cell differentiation and proliferation factor)
- NUP58 (nucleoporin 58)

Decreased expression (100):
TPT1, ATP1B1, PTMA, SLC7A11, NPSR1, TMSB10, NALF1, RPS24, GCC2, VCL, RPS6, ARHGAP5, GPHN, GOLGA4, RPL26, RPL34, NFIA, RNF43, BTBD9, RPL9, MDM2, S100A6, MON2, RPL12, ARL6IP1,
IER3, FBXW7, EPCAM, TNS4, MBD5, AP3B1, PATJ, CADPS, FRMD5, DLG1, KLF6, RPLP2, AREG, TAS2R14, RPLP1, RPS27A, ALCAM, AKAP9, CANX, PNISR, ANTXR2, DDX5, RPL35A, ITFG1, ETNK1,
RAB10, RPLP0, ARFGEF2, ASCC3, RBM25, RRBP1, NCOR1, TAF1D, KIF5B, CHD9, PERP, IGFL2, PRSS3, PARP4, RPS12, SMYD3, METTL15, USP34, CD55, RPS8, RPL11, RPL31, ANKRD10, ZCCHC7, EIF1,
ACTN4, RAD21, CCSER1, ATRX, RESF1, TBC1D5, RPL13A, FERMT1, CCND1, LRRFIP1, CASK, ARHGAP32, SOS1, HDLBP, PCNP, PCDHB16, SLC20A2, TMEM45B, TXNRD1, MYL12A, BTG1, BIRC6, VDAC1, ARPC2, SCD
